Organism: Homo sapiens
Source: Enrichr library RNAseq Automatic GEO Signatures Human
Set type: genes differentially expressed between conditions of a GEO RNA-seq study

Up-regulated or higher (250):
AC004980.7, AC005154.7, AC006509.7, AC009060.2, AC010886.2, AC019097.7, AC019109.1, AC156455.2, ACP3, ACYP2, ADAM29, AGL, AGR2, AHR, AHSA2P, AICDA, AJM1, AK9, AKR1C2, ALDH8A1, ALG10B, ANKRD10, ANKRD20A1, ANKRD20A3P, ANKRD63,
AP000347.4, APLF, AQP11, ARHGAP26, ARHGAP42P4, ARL4C, ASIC3, ATM, ATP6AP1L, BBS1, BCLAF3, BHMT2, BIVM, BMS1P9, BTN3A2, C1DP1, C2orf92, C5, C8orf44, CACNA1G, CAPRIN2, CARF, CARMIL2, CATSPERE, CCDC120,
CCDC146, CCDC162P, CCDC28A-AS1, CCDC38, CD28, CD36, CD59, CDRT4, CELP, CEP44, CH507-9B2.4, CHRNB2, CICP27, CMC4, COL7A1, COX6A1P2, CPED1, CPS1, CREG2, CRLF2, CSAD, CSPG4P5, CTD-2547L16.3, CTNNA1P1, CTSS,
CYP2B6, DDX11L2, DDX17, DOCK8, DOP1B, DQX1, DUSP18, ECT2L, EEF1A1P14, EEF1A1P17, EEF1A1P28, EFCAB13, ERRFI1, ESRRG, FAM231D, FCGR2C, FEZ1, FEZF1, FKBP14, FSIP2, FUT2, GAPDHP64, GOLGA8N, GPR61, GPRASP1,
GSDMB, GTF2IRD2B, HESX1, HLA-G, HNRNPA1P8, HOOK3, HTN1, IDUA, IGIP, IMPG2, INAFM1, IRAK2, IRF2BPL, ITGA2, JAG1, KCNAB3, KCND1, KCNIP2, KCTD19, KLF12, KLF2, KLHL33, KRABD2, LILRA2, LINC03124,
LL0XNC01-240C2.1, LRP2BP, LRRC25, LRRC37A, LTN1, MAML3, MAN1C1, MEI1, MEI4, MMP23B, MRC2, MRPS36P1, MUC20, MYO7B, NAB1, NANOG, NBPF11, NDST3, NPAS2, NPIPP1, NPM1P50, NR3C2, NRP1, NSFP1, PAM,
PCDH11X, PCDHGB2, PEX6, PGPEP1L, PHLDA2, PIK3CG, PLA2G4B, PNISR, PODXL, PPT2-EGFL8, PRKY, RAB27B, RAB2B, RAB4B-EGLN2, RBM26, RGPD1, RP11-1280N14.3, RP11-156P1.2, RP11-15J10.1, RP11-213G2.3, RP11-278L15.6, RP11-350O14.18, RP11-435F17.3, RP11-474D14.2, RP11-51F16.9,
RP11-526D8.11, RP11-566K19.12, RP11-572P18.1, RP11-574E24.3, RP11-603B24.2, RP11-621K7.1, RP11-849F2.10, RP11-958N24.2, RP11-98J23.1, RP13-88F20.1, RP5-874C20.8, RPS3AP5, S100PBP, SAPCD1, SEPTIN14, SIX4, SLC11A1, SLC13A4, SLC25A37, SLC25A41, SLC60A2, SLCO2B1, SMCO2, SMG1P5, SMIM14,
SNRPEP4, SPAG9, SPDYA, SPDYE15, SPG11, SPIN2A, SPP2, SPPL2A, SPRY4, SPTLC3, SSPN, ST8SIA4, STC1, SULT1B1, SULT2B1, SYNJ2, TAS2R10, TBCK, TCAF2P1, TEKT3, TEX22, TIAM2, TLR7, TMEM106B, TMEM119,
TMEM191C, TMEM240, TMEM45A, TMEM52B, TMPRSS2, TNXB, TPP1, TRIP11, TSC22D1, TSPO2, TTLL1, TXNRD3, UGT2A1, ULK4P1, VENTX, VHL, WDR72, WNT2B, ZFC3H1, ZFP36L1, ZNF490, ZNF658B, ZNF667, ZNF700, ZNF713

Down-regulated or lower (250):
ZNF296, AC112497.1, NDUFC2, TSPO, C9orf43, KCNK5, HRAS, H2AC19, GATA2, RGPD2, CA2, ERVMER34-1, CELF5, LAMTOR1, SYT7, RPS2P55, SAMD3, NPY4R2, MAL2, CTD-2550O8.5, RP11-330L19.1, RP13-1032I1.10, SCARB1, TUBB6, SUMO2P17,
CD74, GALNT14, MYBL2, RPS28, DDX19B, ZNRD2, H2BC12L, RP11-529K1.3, ZNF286B, HNRNPA1L3, PARM1, EGLN2, GOLGA8IP, MRPL49, RP11-613M10.8, ANXA3, TSR2, TBC1D30, RAMACL, TNS1, RP11-77H9.1, COX4I1, PYCR3, HLA-DPA1, SFSWAP,
RP11-111H13.1, CIDEB, CHCHD4, NDUFB9, SLC25A11, ATP6V0E2, GPX1, PSMC1P1, TAF5L, MCM2, RP11-140L24.4, AC022210.2, AC006011.4, SNAP47, ELP5, RPL3P2, ST6GALNAC5, ORC1, PDAP1, AL354828.2, GET3, PCDH10, GPR156, RBM22P2, NIPAL1,
KBTBD11, AC073072.7, DIPK1B, ARFIP2, RPS2P46, MICOS10-NBL1, RBX1, RP11-424C20.2, H4C3, RP11-343C2.9, COX6B1, LAMTOR5, JSRP1, SNRNP25, SLC25A19, H2BC4, CDC45, CKS1BP3, GJB3, H2BC17, TMPOP2, RP11-1035H13.3, CIAPIN1, EIF3FP3, RBM3,
PMF1, COMMD5, POP1, RPS9, RP11-38C17.1, POLR2I, CCL20, NONOP2, ASB13, SMN1, COA4, CYP4F11, RP11-211N8.3, RPL36AP45, RP11-329A14.1, RHOG, HMGN5, AC003002.6, HNRNPL, ULK4P2, RPL18, RP11-1319K7.1, PRMT7, AL513412.1, WASF3,
KLHL18, ANKRD20A2P, P2RY2, RP11-474G23.1, PFN4, SLC66A2, PFN1P1, ADPRH, SMCO4, DMKN, TRIP13, CTD-2410N18.5, IDH3B, QRFP, ECSIT, BCAS1, CABP4, RPL41P2, SNRPB, XXBAC-BPG111L9.8, HLA-DPB1, IQCJ-SCHIP1, E2F8, RP11-343C2.11, PRMT5,
SAA1, RRAD, ELOF1, RPS21, PMS2P10, CARM1, RANP6, ACTR3C, GNPDA1, ROR1, FAM133A, MCM7, KCNE5, PRMT6, ATP8A2, RP11-298I3.5, PPP1R14BP3, RP11-673C5.1, KRT81, PPP1CA, H2AC13, GRK6, DUSP14, BCKDK, TDP1,
TUBB3, ERH, GAPDHP62, PTGFRN, FUS, GLB1L2, RPL23AP53, ABC14-864958H18.2, CTD-2287O16.1, CYP24A1, RP11-534L20.4, ELOB, BLOC1S5-TXNDC5, RP11-108O10.8, SAA2, NPAP1P3, KBTBD8, CYBB, RPL5P17, URGCP-MRPS24, ARPC4, FBL, NDUFV2P1, RAB3IL1, CTC-484M2.1,
FKBP5, RP3-486I3.4, AC127070.1, RP11-1012A1.4, AC125232.1, H3C10, RP11-62J1.3, RPL6P25, NDUFC2-KCTD14, XXBAC-BPG246D15.9, PLAAT1, PDCD2L, SLC60A1, GTF3C5, CALHM6, ELK1, TGIF2-RAB5IF, EIF5AL1, RPL15P20, TRAPPC2L, MANBAL, CTC-451P13.1, AGBL1, KRT80, U2AF2,
RPL13AP5, RTCB, DCPS, UBE2Q2P16, RP11-195E2.2, ARHGAP19-SLIT1, AC005943.2, MRPL55, XRCC3, BCAT2, PRDM9, RBM38, TUBB2A, DDX39A, AC073065.3, PTPMT1, C8orf44-SGK3, AC007192.4, HARS1, DMAC2, NODAL, PDRG1, MFN2, TUBB4B, CTD-2192J16.24

Gene list: Knock-Down Ror1 Decreases Invasiveness GSE96637 1
Study: GSE96637
